# A549 TANESPIMYCIN 100NM 24H

Organism: Homo sapiens
Source: Enrichr library Sciplex Drug Perturbation Signatures 2025
Set type: genes differentially expressed after treatment with a drug or compound
Resource: https://jaspar.elixir.no/

Up-regulated or higher (500):
AAK1, ABCC1, ABCC4, ABHD12, ABHD2, ABL2, ACACA, ACBD6, ACSL4, ACTN4, ACYP2, ADAM9, ADCY9, AFF4, AFTPH, AGAP1, AHCYL2, AHSA1, AK3, AK4, AKAP13, AKR1C1, AKR1C2, AKR1C3, ALDH3B1,
ALPK2, ANKRD33B, ANXA8L1, AP2A2, APTX, AQR, ARF3, ARHGAP21, ARHGAP29, ARHGAP42, ARID4A, ARPC5, ARRB1, ARRB2, ASAP1, ASPM, ATP1B3, ATRX, ATXN10, ATXN7, BABAM2, BASP1, BMPR1A, BRIP1, BRWD1,
BTBD1, BZW2, C5AR1, CA12, CADM2, CALD1, CALM1, CAMK2D, CARHSP1, CASK, CATSPERB, CAVIN1, CCDC18, CCDC47, CCNB1, CCND3, CCNI, CCT7, CD38, CD99L2, CDC25C, CDC27, CDK6, CELSR1, CENPF,
CEP112, CEP350, CEP89, CHD1, CHD3, CHORDC1, CIP2A, CKAP5, CLEC16A, CLHC1, CLIP1, CLU, CMIP, COL4A3, COL4A4, COP1, COPZ1, CORO1B, COX5B, COX6A1, CPEB4, CPLANE1, CRIM1, CSGALNACT1, CUX1,
CYBA, CYP4F3, DAPK1, DCAKD, DCTN1, DDRGK1, DENND1B, DENND4A, DENR, DIAPH2, DLG5, DPY19L1, DSG2, DSPP, EDF1, EGFR, EIF2AK4, EIF3B, EIF4B, EIF4G2, ELMOD3, EMSY, EPB41L4A, EPHB4, EPRS1,
EVI5, EXOC6, FAM13A, FANCB, FANCC, FBXO36, FDFT1, FHIT, FKBP10, FLII, FLNA, FLNB, FLVCR1, FOXK1, FTO, FUBP1, FXR1, GALM, GAPDH, GBE1, GCLC, GCLM, GDA, GEN1, GLIS3,
GOLM2, GPC6, GPHN, GPX2, GRK5, GSTP1, GTF3C3, HACD3, HDLBP, HEATR1, HECTD1, HECW1, HERC4, HIPK3, HMGB1, HMGCR, HMMR, HNF1A, HNRNPC, HNRNPU, HSP90AA1, HSP90AB1, HSPA1A, HSPA4, HSPA8,
HSPB1, HSPD1, HSPH1, HUWE1, IDE, IDH3B, IGF1R, IGF2R, IL1R1, IL6ST, ILF3, IMMP1L, IMMP2L, INVS, IPO5, ITPA, ITPK1, ITSN2, JAK1, JUP, KANK1, KAT6A, KDM4C, KIF14, KIF21A,
KPNA2, KPNA6, KRT18, KRT8, KTN1, LARGE1, LARP1, LARP4, LGSN, LHPP, LIMCH1, LINGO2, LRRC23, MALT1, MAP1B, MAP2K2, MAP2K5, MAP3K14, MAP4, MAP7, MAPKAP1, MARCHF6, MAVS, MBD4, MCPH1,
MED13, METTL15, MGAT5, MGST3, MIA2, MICAL3, MICU1, MIS18BP1, MLLT3, MOK, MPRIP, MRPS18B, MRTFA, MRTFB, MSI2, MTREX, MUC5AC, MYH14, MYLK, MYO10, MYO18A, MYO19, MYOF, NAMPT, NAP1L1,
NBAS, NBEA, NBEAL1, NCAPD2, NCOR2, NDFIP2, NDUFAF5, NDUFAF6, NECTIN3, NEDD4L, NEO1, NIBAN2, NIN, NINL, NIPSNAP1, NIPSNAP2, NOTCH3, NR2F2, NRCAM, NSD1, NT5C2, NUAK2, NUCB1, NUDT19, NUP107,
NUSAP1, OSBPL3, PABPC1, PACS1, PAFAH1B1, PALS2, PAPOLA, PARD6B, PATJ, PAWR, PCDH9, PCDHB16, PCM1, PDE10A, PDE3A, PDE7A, PDE7B, PDGFD, PDS5B, PFDN5, PGK1, PHC3, PIBF1, PIGN, PILRB,
PIP4K2A, PKN2, PLOD3, PM20D1, POLR1A, POLR2L, PPP1R12B, PPP2R1A, PRICKLE2, PRKDC, PRNP, PROCR, PRPF40A, PRRC2C, PRSS23, PRTFDC1, PSMD14, PSMD2, PSME4, PSPH, PTGR1, PTPRA, PTPRF, PTPRJ, PUM1,
RAB10, RAB11FIP3, RACK1, RARRES1, RBBP8, RBFOX3, RBM47, RDX, REEP5, RETREG3, REV3L, RFC3, RNF103-CHMP3, RNF19A, RNF43, ROCK2, RPL12, RPL13A, RPL15, RPL18, RPL18A, RPL19, RPL23, RPL27, RPL27A,
RPL28, RPL31, RPL32, RPL37A, RPL39, RPL7, RPL8, RPLP0, RPLP1, RPLP2, RPS11, RPS14, RPS16, RPS19, RPS2, RPS21, RPS24, RPS29, RPS3, RPS5, RPS6, RPS6KA5, RPS8, RPS9, RPSA,
RREB1, SBF2, SCAF4, SCAPER, SEC24B, SEPTIN9, SERGEF, SETD3, SETX, SEZ6L2, SFTPA2, SH3KBP1, SH3RF2, SHANK2, SIK3, SKA2, SKP1, SLC39A6, SLC44A1, SLC45A4, SLC7A5, SLC7A7, SLX4IP, SMAD3, SMARCC2,
SNAP25, SNX6, SOX9, SPAST, SPTAN1, SRFBP1, SRGAP1, SRSF11, SSH2, ST13, STAG2, STAT1, STAT3, STIP1, STK32B, STK38, STXBP4, SYNE2, SYNGAP1, SYT1, TACC2, TAF15, TANC2, TANGO6, TBC1D14,
TBL1X, TBL1XR1, TCAF1, TCF7L1, TCP1, TEAD1, TENT4B, TFDP2, TFF1, TFG, TGFB2, TGFBRAP1, TGOLN2, TIMELESS, TKT, TLN1, TM4SF20, TM4SF4, TMCC1, TMEM120B, TMEM131, TMEM192, TMEM97, TMOD3, TNS3,
TOM1L1, TOP2A, TPX2, TRA2A, TRIM44, TRPC4AP, TSKU, TTC7A, TUT7, TXNRD1, UBAP2, UBE2D3, UBE2G1, UBE2H, UBE4B, UBL4A, UBQLN1, UBR2, UBR4, UBXN7, UGGT1, URI1, USP4, USP9X, VEZT,
VPS13C, VPS37A, VPS41, VTI1A, WDHD1, WIPI2, WSB1, WWC2, WWOX, XPO6, YLPM1, ZBTB20, ZBTB38, ZC3H14, ZDHHC14, ZDHHC9, ZKSCAN1, ZMIZ1, ZMYND8, ZNF302, ZNF326, ZNF586, ZNF644, ZRANB2, ZSWIM6

Down-regulated or lower (500):
KRT81, INO80, CNTNAP3, SND1, AMIGO2, ZMAT4, BSG, SCMH1, MAGI3, NFIA, TXNDC11, ANKRD44, DSTN, YWHAE, RAI14, FCHSD2, PON2, PRRC2B, PSMF1, YARS1, COL4A5, RGS17, TAOK1, NRG1, RPRD2,
PAQR5, YIPF5, STX1A, PPP2R5E, TXNDC15, ST3GAL2, NCOA1, EXOC6B, PHGDH, PCLO, RAP1GAP2, CD151, GATAD2B, PPP4R3A, FKBP2, METTL8, SMURF2, EDARADD, TM4SF1, AATF, RHPN2, TNFRSF10B, XBP1, HERC1, ARL4C,
SPATS2, NCOA3, NCOR1, SARAF, PAPSS2, DNAJB14, LTBR, ESCO1, SEPTIN7, FGA, RHOQ, DNAJC1, PDXK, USP48, TTC27, ID1, WRN, SPRED1, WTAP, ACBD5, PLCXD3, FILIP1, DIP2B, SEMA4B, WAC,
EIF4G3, NOSTRIN, SERPINE1, DNAJC5, AP2B1, THSD4, EML4, ATP1B1, ZNF280D, ARFGEF1, CYB5B, GAREM1, RPS17, IKBIP, NFAT5, GARRE1, JPT1, ACOT7, SMOX, TSC22D1, CD63, NTN4, VASP, ARMH3, LPGAT1,
KLF12, DUSP4, ABR, AKT3, GALNT10, CDC50A, TMC5, EGLN1, PFN1, LRRFIP1, SEPTIN6, ADAMTS10, SPTBN1, SLC12A2, PKM, MORC4, RIN2, LRRK2, SGMS1, SVIL, ALDH3A2, PCYOX1, UBE2D2, EFNA5, FAM107B,
KLF6, RBFOX2, ST8SIA4, RTTN, CNTNAP3B, NR1D2, R3HDM1, ENO1, EIF2A, DPY19L3, PPP2R2A, RPN2, MFHAS1, SLC7A11, MTHFD1L, CEP95, KDELR1, FNDC3B, SIPA1L1, CCDC91, SH3PXD2A, SETBP1, CNKSR2, PTGS2, PACSIN2,
MAML3, ITGA2, MATN2, FGD6, ETF1, YBX3, ELMO1, BMPR1B, DNA2, SIPA1L3, RPS20, NUP155, VPS72, UNC13A, TNRC6B, UNK, MYADM, P4HB, ALDH3A1, OPHN1, USP36, ERC1, NSD2, PDCD6IP, PPP6R2,
GOLGA4, KANSL1, MUC5B, UBE2E1, SSR1, CTTN, SPRED2, SMYD3, PLEKHH2, GPATCH8, TOGARAM1, PCNX2, CYSTM1, H3-3B, CMSS1, PPIB, TNPO1, TMSB10, CTDSPL, PSD3, TUBA1C, SLC38A2, ANTXR1, MAP3K5, ETNK1,
ASXL2, ST6GAL2, CACNA2D1, SPG11, BMERB1, WDFY3, ITGB4, PDE4D, RHOA, CACNA1D, DDX10, COL5A2, SKIL, KMT2A, KIF5B, LRRFIP2, KYNU, STK24, SATB2, DIS3L2, ZFP36L1, PDZD8, CYP24A1, TXN2, HSP90B1,
LIPH, SH2D4A, PDE8A, USP53, SETD5, TCF7L2, LDLRAD4, SPICE1, PLEC, SRGAP2, TUBB, BICDL1, ADAM10, TM9SF2, IGFBP4, PDLIM5, LDHA, SOS1, MTUS1, BMPR2, OSGIN2, PPP3CA, ARHGAP18, UBAP2L, CAB39,
LRBA, PTPN12, PIK3C2B, ALCAM, PPARG, FCGBP, MCL1, GTF3C2, BHLHE40, KCNT2, GRAMD1B, POC1B, HIF1A, TMEM123, TOP6BL, RAP1B, GFPT1, CACNG8, DHRS3, CCNT1, DENND5B, SMARCA4, PUS7, TPM4, GPRC5A,
PCNX4, PBRM1, CKAP4, UBTD2, CD55, SMC6, FAF1, SH3RF1, RORA, CEACAM6, CLIP2, PHF3, VIM, SLC4A7, TNFSF15, RBM39, DNAAF9, TJP1, ETV6, ASPH, SCD, CPLX2, PSEN1, GNB1, PTMS,
GRIN2D, SMARCA2, MAPK1IP1L, DNMBP, TMTC2, EZR, PRKCA, NRP1, TRIP12, ATXN2, PTP4A2, GOLM1, XPR1, PLCB1, GABRB3, ABTB2, ZSWIM5, ARID4B, MYDGF, RAPH1, USP32, FOXK2, SYNCRIP, TBC1D8, HSPA5,
LIN28B, SLC22A3, AOPEP, HIPK2, BAIAP2L1, PTPRM, PARM1, ABCC3, TBCD, CCDC7, LRP10, CFLAR, SCN9A, BICC1, ETV4, NCOA7, SINHCAF, EPAS1, WDR73, UBR1, KLF7, HM13, TGFBR3, MCU, CTSL,
ARF4, TRPC1, EIF4EBP1, VPS8, QRICH1, AP3B1, EFTUD2, IRS2, MACF1, THOC2, ECT2, KMT2C, LMBR1, ITGB5, INPP4B, CASC3, RND1, FAF2, MUSK, AHNAK2, OPA3, ZNF609, DKK1, TNS4, BIN3,
AVPI1, BCL2L1, RNF13, SREBF1, RASA2, GNAQ, UBE2I, UBASH3B, GLI2, MISP, EIF2B3, ITGA3, PLD5, KMT2E, PDIA6, PLAUR, DAPK2, TNFRSF1A, PRPF8, ATAD2B, CNTN1, LGR4, NPAS2, PPP1R9A, DARS1,
NEDD9, TSPAN14, AXL, HOOK3, PDE4B, RPH3AL, RDH10, EYA4, SLC38A1, GSE1, DCBLD2, MYO9B, FGG, PMEPA1, CP, MLPH, KIF13B, SLC25A2, CHLSN, SMARCC1, KCTD1, NUBPL, PTP4A1, SLC35F3, PFKP,
CCSER2, ITGB1BP1, ITGA6, IGF2BP2, MITF, GLG1, SERINC5, VMP1, CRK, PITPNC1, WDR26, PRKCSH, MYO1D, AGR2, CEBPZ, DOCK5, DHX9, RC3H1, ARHGEF28, MIER1, MAGI2, SLC23A1, DGKD, CDKL5, ITGB1,
RAD51B, TOR1AIP1, TFPI, ARHGAP26, ANXA4, TAF1B, TNPO3, TGIF1, SQSTM1, BCAS3, GRAMD1A, FBXL20, PLA2G4A, WWTR1, FAM168A, SPNS1, SEMA3C, NCEH1, UBE2E2, ZNF566, FOXP1, PRKCE, POFUT3, AKAP10, FN1,
EREG, JMJD1C, TRIM37, ITPR2, EHBP1, RNF145, GPCPD1, DDAH1, P3H4, PIKFYVE, POLR2A, NEDD4, PRG2, GLYR1, ACTR3, DNAH14, THSD7A, NR4A1, SLTM, ACVR1, AKR1B10, DCTN4, LRP5, BRAF, EDN1
